# Cytoplasm Protein Composition PMID16615899

Organism: Homo sapiens
Source: Enrichr library HDSigDB Human 2021
Set type: gene signatures collected for Huntington's disease research
Resource: https://www.hdinhd.org/

Genes (473):
HYI, FAH, ACACA, TTPA, HACL1, CCT2, PHPT1, EIF4B, TKT, EIF4A2, RPS20, DNPEP, ALB, HAAO, GCLC, TWF1, ETNPPL, NAPRT, HSP90AB1, EEF1D, CAND1, NARS1, TUBA1A, PARK7, PAH,
FDPS, STARD10, PLS3, TUBA1B, GSR, FABP5, HPX, PRDX5, PTGES3, CBR1, TARS1, MAT1A, EIF3D, CES1, IMPDH2, GNB1, GSTA3, PGM1, UGDH, PDCD6, GNPNAT1, PSMC6, SORD, GSTT2, NSFL1C,
TDO2, MSN, ADH1A, FABP1, SEC14L2, IDH2, HSPA4, UGT1A9, SFN, UGT1A8, GMPPB, HSPA1A, PTER, GSTA5, ARPC5, GOT1, TKFC, YARS1, CNDP2, HSP90AA1, USO1, RGN, EEF1A1, MDH1, RARS1,
SDS, TUBA4A, GSTM5, TALDO1, ACTN1, IDH1, TUBB2B, GBE1, GSTT2B, ST13P4, GPT2, ARHGDIA, USP5, SERPINA1, KYNU, FKBP4, LGALS9C, NIT1, HAGH, NUDT7, GSTM2, DDT, GNMT, RPL32, AACS,
DHDH, A1CF, ALDH9A1, HNRNPF, ABHD14B, GARS1, UGT1A7, DDTL, NME2, DDAH1, PNPO, DPYD, CKM, GAMT, DNM2, SETSIP, UPB1, USP14, TUBB4B, KYAT1, AOX3P, AKR1B1, PKLR, CAP1, PCK1,
PREP, ACAT2, FTCD, ACTC1, GRHPR, ARG1, UBE2N, LAP3, DDC, PPID, CLTC, GPHN, EPHX2, PSMD12, NAXE, ALDH1B1, GSTZ1, FBP1, ANP32D, EIF3G, MAT2B, GPD1, HPD, GSS, UCHL3,
NAT2, PLPBP, PEBP1, PDLIM1, TTR, EIF2S3, IDO2, PGK1, AKR1C1, STBD1, TPM1, AOX1, SELENBP1, EEF1A1P5, PRDX6, MACF1, XYLB, ADH5, GFUS, AKR1C4, PPIA, VCL, UBE2NL, SULT1A4, PVALB,
PGAM1, HSPA1B, EIF3I, LCP1, PBLD, EPRS1, UBA1, AKR1D1, SHMT1, ASL, PAICS, NDUFB5, PYCR3, COPS5, TPI1, YWHAG, NIT2, MSRA, HNRNPH1, URAHP, AKR7A2, OSTF1, GSTA2, HAL, EIF4G3,
LYPLA1, GCLM, TTC39C, COPS2, GPX1, EIF4G1, AIMP1, EIF4H, ANP32B, ANP32A, MVP, RDX, RIDA, WDR1, SEPHS2, GSTT1, RPL10A, GALK1, TUBB2A, ATOX1, TRAPPC2, TGM2, AKR1C3, DCXR, ADH1B,
OTUB1, PFN1, MIF, ACY3, BLVRA, SDHA, CPS1, CFL2, HPGD, HSD17B6, RAN, PABPC1, NME1-NME2, MGLL, APOA4, SEC14L4, GSTO1, THNSL2, PABPC4, PCYT2, RPL19, QPRT, DPP3, SERPINB6, PFKM,
YWHAB, GDI2, STIP1, NDRG2, FASN, CSAD, PSMB2, TPMT, TTC36, RPL23, PPA1, XDH, PRDX2, ATIC, HNRNPA2B1, GSTA1, ALDH8A1, APEH, UGP2, ADH1C, HSP90AA4P, LGALS9, AK2, CMPK1, DPYS,
KHK, ALDH2, TXNRD1, PRKAR2A, AP1M1, HNRNPD, GSTM1, HNRNPAB, PGAM4, UGT1A1, NME1, IQGAP2, AK4, PSME2, EIF4A1, AKR1C2, HIBCH, BAAT, LGALS9B, DNM3, ANXA7, QDPR, EIF3E, AKR7L, PTGES2,
SOD1, VAT1, RDH16, CBS, CAPZA2, SULT1A1, TUBB3, DBI, SULT2A1, ACACB, AARS1, ARF4, CMBL, MTHFD1, HMGCS1, ACLY, DDI2, ALDH1L1, PNP, ACTB, TUBB, GSTP1, ACSS2, MTAP, UROC1,
LDHA, ENO3, ALDH1A1, PECR, OLA1, LASP1, SEC31A, SULT1D1P, SULT1A3, YWHAE, VARS1, NAT1, PSMD8, RPS16, ESD, PLS1, GSPT1, RNH1, GLO1, COASY, APOA2, CFL1, NME2P1, TLN1, YWHAZ,
PPP1R7, GPT, AKR7A3, ACTN4, SHPK, HSPA1L, KYAT3, BBOX1, HSP90AB3P, YWHAH, BLMH, GPD1L, ME1, FGGY, CA2, GCKR, TUBB4A, TUBB1, GAPDH, ALDOB, AKR1A1, FTH1, AGXT, DSTN, CALM1,
ANP32CP, TF, GPS1, COPS4, AK4P3, CES1P1, COMT, NAP1L1, HPRT1, ALDOC, LRBA, OPLAH, ISOC1, TXN, GPI, PGD, ANXA6, FABP5P3, AHCY, CAPZA1, IARS1, PPP2R1A, BPNT1, EIF3M, CTH,
VCP, RPS28, PKM, ST13, PSMA5, PSMD5, SNX2, PABPC3, SRM, KPNB1, PAPSS2, CA3, BLVRB, APOA1, ACY1, ALDH16A1, PLAA, ACOT2, ALDH7A1, NAP1L4, METTL26, RTCB, RAB11B, ALAD, ARF1,
EIF2S1, U2AF2, ST13P5, GNE, SHMT2, DDX6, YWHAQ, ATP6V1A, SULT1A2, DERA, EIF2S3B, CCT7, SCAMP3, ACTG1, TUBB6, ASPDH, FH, HINT1, SAR1A, LTA4H, HSPA8, GDI1, PDXK, PSMD9, NQO2,
SET, ADK, PDCD6IP, MRI1, ACOT1, SARS1, AMDHD1, CAPZB, GLOD4, SPR, INMT, FTL, PSMB7, SNX1, PPIF, ANXA5, TPM3, SERPINA3, PSMB8, UGT1A10, IAH1, LACTB2, GALM

Study: PMID:16615899
